# CPC015 MCF7 24H-nocodazole-10.0

Organism: Homo sapiens
Source: Enrichr library LINCS L1000 Chem Pert
Set type: genes differentially expressed after treatment with a drug or compound
Resource: https://clue.io/

Up-regulated or higher (99):
AAK1, ABCC6, ACAA2, ACTL6B, ADA, ADAM17, ADAM8, ADRA1A, AKR1B1, AKR7A3, AMACR, ANGEL2, ANKRA2, ANXA11, APBA1, API5, ARF6, ARHGEF10, ARIH1, ASAP2, ASB4, ATP2B1, ATP2B3, ATRAID, BAHCC1,
BCLAF1, BCR, BHLHE40, BMP10, C1orf35, CAPN10, CCL17, CCND2, CD47, CDC40, CDC42EP4, CDK6, CEP76, CHML, CHPF2, CLDN15, CLDN7, COMMD8, COPZ1, CPD, CPN2, CREBL2, CROCCP3, CYP2A6, CYP3A43,
CYP51A1, DBH, DMWD, DNAJC22, DTWD1, EIF5B, EPOR, EXTL2, FAM149B1, FAM153A, FAM234B, FDFT1, GPR65, HNRNPA0, IFT122, IL16, INTS9, KCNF1, KLHL21, LAMB4, LAMP5, LINC00574, LOX, MBNL1, MIS18A,
MISP, NCR1, NPR1, NUS1P3, OGFOD1, OR2W1, OSGIN1, OTOF, OXCT1, PHKA1, PLCE1, PRPF4, RAC2, RECK, RPN1, SH3BP5, SLC14A2, SLC26A1, SPDL1, STAT1, TBC1D1, TMCC1, UBR7, USP15

Down-regulated or lower (120):
- AASDHPPT (aminoadipate-semialdehyde dehydrogenase-phosphopantetheinyl transferase)
- ACOX1 (acyl-CoA oxidase 1)
- ACOX3 (acyl-CoA oxidase 3, pristanoyl)
- ACRV1 (acrosomal vesicle protein 1)
- ACSBG2 (acyl-CoA synthetase bubblegum family member 2)
- ACTB (actin beta)
- ACYP2 (acylphosphatase 2)
- ADAMTS7 (ADAM metallopeptidase with thrombospondin type 1 motif 7)
- ALDH3B1 (aldehyde dehydrogenase 3 family member B1)
- ALDOC (aldolase, fructose-bisphosphate C)
- ALX1 (ALX homeobox 1)
- AMD1 (adenosylmethionine decarboxylase 1)
- ANKRD2 (ankyrin repeat domain 2)
- ANXA3 (annexin A3)
- ARHGEF18 (Rho/Rac guanine nucleotide exchange factor 18)
- ARID5B (AT-rich interaction domain 5B)
- ARRB2 (arrestin beta 2)
- ASGR2 (asialoglycoprotein receptor 2)
- ATP2A3 (ATPase sarcoplasmic/endoplasmic reticulum Ca2+ transporting 3)
- BABAM2 (BRISC and BRCA1 A complex member 2)
- BBLN (bublin coiled coil protein)
- BMP8B (bone morphogenetic protein 8b)
- CALCRL (calcitonin receptor like receptor)
- CALML3 (calmodulin like 3)
- CALR (calreticulin)
- CALU (calumenin)
- CAPN3 (calpain 3)
- CASKIN2 (CASK interacting protein 2)
- CASP10 (caspase 10)
- CCL22 (C-C motif chemokine ligand 22)
- CCL5 (C-C motif chemokine ligand 5)
- CD3G (CD3 gamma subunit of T-cell receptor complex)
- CD4 (CD4 molecule)
- CDHR5 (cadherin related family member 5)
- CDK16 (cyclin dependent kinase 16)
- CDK4 (cyclin dependent kinase 4)
- CDKN1A (cyclin dependent kinase inhibitor 1A)
- CDT1 (chromatin licensing and DNA replication factor 1)
- CES3 (carboxylesterase 3)
- CHI3L1 (chitinase 3 like 1)
- CHRNA3 (cholinergic receptor nicotinic alpha 3 subunit)
- CIB2 (calcium and integrin binding family member 2)
- CLEC5A (C-type lectin domain containing 5A)
- CLTC (clathrin heavy chain)
- CNOT4 (CCR4-NOT transcription complex subunit 4)
- COPB2 (coat protein complex I subunit beta 2)
- CR1 (complement C3b/C4b receptor 1 (Knops blood group))
- CREBBP (CREB binding lysine acetyltransferase)
- CREBZF (CREB/ATF bZIP transcription factor)
- CRISP3 (cysteine rich secretory protein 3)
- CSGALNACT2 (chondroitin sulfate N-acetylgalactosaminyltransferase 2)
- CTNNA1 (catenin alpha 1)
- CTRL (chymotrypsin like)
- CYP1A1 (cytochrome P450 family 1 subfamily A member 1)
- DDX27 (DEAD-box helicase 27)
- DECR1 (2,4-dienoyl-CoA reductase 1)
- DHRS12 (dehydrogenase/reductase 12)
- DHX9 (DExH-box helicase 9)
- DNAJA2 (DnaJ heat shock protein family (Hsp40) member A2)
- DUSP3 (dual specificity phosphatase 3)
- EEF1D (eukaryotic translation elongation factor 1 delta)
- EHMT1 (euchromatic histone lysine methyltransferase 1)
- ERC2-IT1 (ERC2 intronic transcript 1)
- EVX1 (even-skipped homeobox 1)
- EXO5 (exonuclease 5)
- EXOC2 (exocyst complex component 2)
- EXOSC1 (exosome component 1)
- FAM117A (family with sequence similarity 117 member A)
- FAM120A (family with sequence similarity 120 member A)
- FLAD1 (flavin adenine dinucleotide synthetase 1)
- FMO2 (flavin containing dimethylaniline monoxygenase 2)
- FOLH1 (folate hydrolase 1)
- FUBP1 (far upstream element binding protein 1)
- FZD1 (frizzled class receptor 1)
- GABBR1 (gamma-aminobutyric acid type B receptor subunit 1)
- GAR1 (GAR1 ribonucleoprotein)
- GLP2R (glucagon like peptide 2 receptor)
- GPR161 (G protein-coupled receptor 161)
- GTF2E2 (general transcription factor IIE subunit 2)
- H4C4 (H4 clustered histone 4)
- HFE (homeostatic iron regulator)
- IGFBP1 (insulin like growth factor binding protein 1)
- IQGAP1 (IQ motif containing GTPase activating protein 1)
- KIF14 (kinesin family member 14)
- LAGE3 (L antigen family member 3)
- LBR (lamin B receptor)
- LRRC41 (leucine rich repeat containing 41)
- LSR (lipolysis stimulated lipoprotein receptor)
- MYDGF (myeloid derived growth factor)
- MYL9 (myosin light chain 9)
- NALF2 (NALCN channel auxiliary factor 2)
- NFKBIE (NFKB inhibitor epsilon)
- NRSN2 (neurensin 2)
- NT5DC2 (5'-nucleotidase domain containing 2)
- NUCB2 (nucleobindin 2)
- P4HA2 (prolyl 4-hydroxylase subunit alpha 2)
- PGGHG (protein-glucosylgalactosylhydroxylysine glucosidase)
- PIP4K2B (phosphatidylinositol-5-phosphate 4-kinase type 2 beta)
- PRKCI (protein kinase C iota)
- PSMB10 (proteasome 20S subunit beta 10)
- RAB27A (RAB27A, member RAS oncogene family)
- RAI14 (retinoic acid induced 14)
- RALA (RAS like proto-oncogene A)
- RETREG2 (reticulophagy regulator family member 2)
- RHOV (ras homolog family member V)
- SIRAL2 (SIR2 antiphage like 2)
- SPAG4 (sperm associated antigen 4)
- SPAG7 (sperm associated antigen 7)
- SYPL1 (synaptophysin like 1)
- TAF1D (TATA-box binding protein associated factor, RNA polymerase I subunit D)
- TBC1D13 (TBC1 domain family member 13)
- TCF12 (transcription factor 12)
- TG (thyroglobulin)
- TM9SF3 (transmembrane 9 superfamily member 3)
- TNIP1 (TNFAIP3 interacting protein 1)
- TOPBP1 (DNA topoisomerase II binding protein 1)
- WIPF2 (WAS/WASL interacting protein family member 2)
- ZNF10 (zinc finger protein 10)
- ZNF132 (zinc finger protein 132)
- ZNF586 (zinc finger protein 586)
